Organism: Homo sapiens
Source: Enrichr library HDSigDB Human 2021
Set type: gene signatures collected for Huntington's disease research
Resource: https://www.hdinhd.org/

Genes (217):
TMEM200B, BRMS1, HPN, LIPG, SGSM2, PAQR7, LASP1, METTL17, KCNQ2, DLG4, SLC25A37, TYRO3, STAC2, EFCAB6, HTRA1, EZR, CBS, RPH3A, FES, EPOR, PRSS23, JMJD7-PLA2G4B, CCND3, ADRA2C, KCTD1,
LINGO3, FST, MMP17, EFTUD2, PTK2B, STAC3, ALOX12B, PACSIN1, SMOX, FXYD5, RASL10B, GLUL, ZMIZ1, KIAA0753, GRIN2C, CELF5, TMEM86B, METRNL, ZNF384, CYP11A1, TESC, SNAI3, INPPL1, OAF, AOC2,
GPD1, NAT8B, HNRNPA1L2, SYNE4, PRKCI, LRRC26, MXRA7, COL4A1, ILRUN, SMPD4, UNC13D, C4B_2, KCNC1, KCNA6, EGLN1, MGLL, NAT8, KCNK1, HSPA1A, SCRT2, PAQR9, CENPA, PTGS2, KRTCAP3, TRIP10,
AK2, JOSD1, SOWAHA, INPP4A, LSR, CYB561D1, DPP9, ACRBP, SENP3, BCAR3, NPHS1, AKT2, BAP1, OBSCN, RIN1, IL11RA, BMP1, COL4A2, PPP2R2C, SEMA7A, PLOD1, ADGRD1, TBC1D22A, CPLX2, HNRNPA1,
TMC4, CCKBR, RGS12, CBLN4, CXCL14, SEC14L1, UTS2, CACNG2, SLC9A5, SCARB1, CLK3, C4A, CORO2B, MAN1C1, AFAP1L1, PPM1F, NCS1, POP5, CDK16, RNF10, PTPN5, ELMO2, KIF17, TRIP6, FGFR3,
FGD5, EPB41L1, TRMT44, KCNC3, NFE2L1, P3H3, CHST1, PODN, IQSEC3, ARHGAP33, CNKSR1, CDH24, HEXA, RTN4RL1, ABLIM2, FHOD1, PXDN, MYO1A, HIPK4, CAMK2A, ELAPOR1, SYT7, PHOSPHO1, MCHR1, NPTX2,
EFHD2, STARD8, PPP1R16B, HDHD5, DISP3, UBTF, AIFM3, GMEB2, REC114, RNF157, CX3CL1, TICAM1, MYO19, BSN, PRKCZ, DERL3, UNC13A, LINGO1, GSS, DMPK, DUSP7, PITPNM3, SSBP3, LRATD1, SFSWAP,
ELOVL1, ADRA1D, STX4, PLA2G4B, TTYH1, MYORG, HSPA1B, HRK, WWC1, ROBO3, RABL6, SERPINH1, GABBR1, TTC7A, HPCAL4, HNRNPA1L3, PMEPA1, C4B, CLIC3, SEMA4A, INF2, DDIT3, ADAM1A, TP53I11, SFN,
ARHGEF2, KRT80, KCNIP2, ODAD3, ACTN4, KCNH4, TMEM210, CRYAB, DDX41, NCAN, CCDC8, DBX2, CARS1, KCNIP3, PER3, GRIPAP1, DGKZ

Gene set: Cortex RNA M38 Module (Plum1) PMID26900923
Study: PMID:26900923
